Organism: Homo sapiens
Source: Harmonizome dataset CMAP Signatures of Differentially Expressed Genes for Small Molecules
Set type: small molecule perturbation
Association: gene-small molecule associations by differential expression of gene following small molecule perturbation
Measurement: gene expression by microarray

Increased expression (99):
SSTR5 DICER1 KCNQ3 NEU3 ACTN2 SPRY1 ZNF76 CACNB1 TRD RAPGEF1 LLPH TAGLN3 ITPR2 FUT2 AKR1C1 PKP2 JHY USP20 ARC GFER OASL COL5A1 PPP4R4 FUT5 SP100
ZNF280A RELN VGLL1 NUPR1 SMAD3 CCL18 APOL2 PDAP1 GLS GM2A CTIF HOXB2 SDHD SRP72 DHX34 NEUROD1 SLC11A1 ACSBG1 CHRNB2 DBP NDUFA2 PIDD1 UCHL1 TAS2R1 KCNA6
PHOX2A TRBC1 C1QL1 CYLD ARHGAP26 TRAPPC9 TBX5 PLEKHO2 CD1A NAG18 SULT4A1 SNCA XRCC4 ALS2CL ZCCHC24 ERCC2 ASPN MTHFR PAX5 STK17B HDAC7 KDM8 TAS2R16 MAP4 MINK1
LILRA1 ATP10B HGF SPTAN1 MAPK10 DOP1B MEF2D TICAM1 FBXW10B ZNF423 FABP3 MKRN3 ING4 POLM CYP2E1 HSF2BP FASLG SLC35E2A VCX2 TBX2 ATN1 TP63 MGAT3 GRAP

Decreased expression (97):
ABI3BP ACBD4 ACTG2 ADCY6 AKR1B1 ALG12 ANKFY1 ARHGDIB ARHGDIG ARID3B ATP10D BAHD1 BCL11B BMAL2 BRINP2 BTBD2 CCNO CD82 CEMIP CENPC CGA CLGN CST6 CTAGE9 DBF4B
DGKE DNMT3A DOCK4 ELMO3 FBXO31 FLJ22184 GBP2 GMPR GPR143 GUCY1B2 H4C1 HLA-DMA HMOX1 IFT81 IKZF5 IL15RA IL17RA INF2 INKA2 INPP5E IRF2BP1 KRT13 LAMB3 LIN7B MAPKBP1
MMP9 MRM1 MTHFSD NME5 NOL10 NPIPB15 NPIPB3 NXPE3 OR7E156P OSGIN1 PCDHA6 PHC1 PLEKHA2 PLEKHA6 PODNL1 PODXL2 POMT2 PPFIA3 PTDSS2 PTPN14 QSER1 RAB11FIP5 RASAL1 RFXAP RUSC2
SCML1 SENP7 SIX1 SLC12A8 SLC35C1 SLC44A1 SRD5A3 STEAP1 STEAP4 SYCP2 TNK1 TTBK2 TUBA3C ULBP2 UNC119 USP27X VPS33A ZDHHC14 ZNF273 ZNF606 ZNF767P ZNF816

Gene set: acemetacin-5460
